Organism: Homo sapiens
Source: DSigDB
Evidence: expression signature from Connectivity Map microarrays

Down in HL60 cells (1):
CTSZ

Up in HL60 cells (2):
- COPA (coat protein complex I subunit alpha)
- TOR1AIP1 (torsin 1A interacting protein 1)

Compound: atractyloside
